Organism: Homo sapiens
Source: Enrichr library LINCS L1000 Chem Pert
Set type: genes differentially expressed after treatment with a drug or compound
Resource: https://clue.io/

Up-regulated or higher (100):
- RTN3 (reticulon 3)
- ATXN2L (ataxin 2 like)
- APMAP (adipocyte plasma membrane associated protein)
- DNAJC6 (DnaJ heat shock protein family (Hsp40) member C6)
- CDKN2A (cyclin dependent kinase inhibitor 2A)
- B9D2 (B9 domain containing 2)
- KLHL26 (kelch like family member 26)
- HLF (HLF transcription factor, PAR bZIP family member)
- B4GALT4 (beta-1,4-galactosyltransferase 4)
- ST8SIA3 (ST8 alpha-N-acetyl-neuraminide alpha-2,8-sialyltransferase 3)
- TCERG1 (transcription elongation regulator 1)
- ADH5 (alcohol dehydrogenase 5 (class III), chi polypeptide)
- COL8A2 (collagen type VIII alpha 2 chain)
- ACTG1 (actin gamma 1)
- DLGAP4 (DLG associated protein 4)
- C2CD5 (C2 calcium dependent domain containing 5)
- RRP8 (ribosomal RNA processing 8)
- CYLD (CYLD lysine 63 deubiquitinase)
- BHLHE40 (basic helix-loop-helix family member e40)
- ADRA2A (adrenoceptor alpha 2A)
- TMEM230 (transmembrane protein 230)
- PTK2B (protein tyrosine kinase 2 beta)
- PPFIBP1 (PPFIB scaffold protein 1)
- CLN8 (CLN8 transmembrane ER and ERGIC protein)
- DAPK1 (death associated protein kinase 1)
- EHMT1 (euchromatic histone lysine methyltransferase 1)
- USP14 (ubiquitin specific peptidase 14)
- TACC2 (transforming acidic coiled-coil containing protein 2)
- UBQLN2 (ubiquilin 2)
- SPAG7 (sperm associated antigen 7)
- SMC1A (structural maintenance of chromosomes 1A)
- ANXA2P1 (annexin A2 pseudogene 1)
- PTPRJ (protein tyrosine phosphatase receptor type J)
- ADRA2B (adrenoceptor alpha 2B)
- STK10 (serine/threonine kinase 10)
- APOE (apolipoprotein E)
- PTGDR (prostaglandin D2 receptor)
- GAPDH (glyceraldehyde-3-phosphate dehydrogenase)
- CAPN10 (calpain 10)
- MFNG (MFNG O-fucosylpeptide 3-beta-N-acetylglucosaminyltransferase)
- ARID5B (AT-rich interaction domain 5B)
- FBXL12 (F-box and leucine rich repeat protein 12)
- TANC2 (tetratricopeptide repeat, ankyrin repeat and coiled-coil containing 2)
- CDC14A (cell division cycle 14A)
- CDC25B (cell division cycle 25B)
- ATP6V0E1 (ATPase H+ transporting V0 subunit e1)
- CCR9 (C-C motif chemokine receptor 9)
- ADAMTS7 (ADAM metallopeptidase with thrombospondin type 1 motif 7)
- ABCA5 (ATP binding cassette subfamily A member 5)
- YIPF1 (Yip1 domain family member 1)
- AMACR (alpha-methylacyl-CoA racemase)
- JUN (Jun proto-oncogene, AP-1 transcription factor subunit)
- NUDT21 (nudix hydrolase 21)
- ALG12 (ALG12 alpha-1,6-mannosyltransferase)
- CALM1 (calmodulin 1)
- ITGB5 (integrin subunit beta 5)
- CDH10 (cadherin 10)
- HNRNPA3 (heterogeneous nuclear ribonucleoprotein A3)
- CD209 (CD209 molecule)
- DICER1 (dicer 1, ribonuclease III)
- CCL25 (C-C motif chemokine ligand 25)
- CEP72 (centrosomal protein 72)
- DDX31 (DEAD-box helicase 31)
- DDX23 (DEAD-box helicase 23)
- ATP2B1 (ATPase plasma membrane Ca2+ transporting 1)
- CACNG4 (calcium voltage-gated channel auxiliary subunit gamma 4)
- ASRGL1 (asparaginase and isoaspartyl peptidase 1)
- PKLR (pyruvate kinase L/R)
- SNCA (synuclein alpha)
- CACNG5 (calcium voltage-gated channel auxiliary subunit gamma 5)
- GREM2 (gremlin 2, DAN family BMP antagonist)
- EDA2R (ectodysplasin A2 receptor)
- ITGB6 (integrin subunit beta 6)
- ARHGEF3 (Rho guanine nucleotide exchange factor 3)
- CFH (complement factor H)
- PTPN22 (protein tyrosine phosphatase non-receptor type 22)
- JPT2 (Jupiter microtubule associated homolog 2)
- SYNGR3 (synaptogyrin 3)
- HLA-DRA (major histocompatibility complex, class II, DR alpha)
- TRIM13 (tripartite motif containing 13)
- DNMT3L (DNA methyltransferase 3 like)
- DHX38 (DEAH-box helicase 38)
- GYS1 (glycogen synthase 1)
- SMNDC1 (survival motor neuron domain containing 1)
- CASP6 (caspase 6)
- GUCY1B1 (guanylate cyclase 1 soluble subunit beta 1)
- HNF4G (hepatocyte nuclear factor 4 gamma)
- HSD17B11 (hydroxysteroid 17-beta dehydrogenase 11)
- ITGB3 (integrin subunit beta 3)
- IRS4 (insulin receptor substrate 4)
- FZD1 (frizzled class receptor 1)
- GUCY1B2 (guanylate cyclase 1 soluble subunit beta 2 (pseudogene))
- CRIM1 (cysteine rich transmembrane BMP regulator 1)
- MAIP1 (matrix AAA peptidase interacting protein 1)
- PNP (purine nucleoside phosphorylase)
- LILRB3 (leukocyte immunoglobulin like receptor B3)
- CCL18 (C-C motif chemokine ligand 18)
- PROS1 (protein S)
- CCL5 (C-C motif chemokine ligand 5)
- ITGB2 (integrin subunit beta 2)

Down-regulated or lower (47):
- ACTB (actin beta)
- ACTR5 (actin related protein 5)
- ADAM5 (ADAM metallopeptidase domain 5 (pseudogene))
- AHCYL2 (adenosylhomocysteinase like 2)
- AMD1 (adenosylmethionine decarboxylase 1)
- AOAH (acyloxyacyl hydrolase)
- APLNR (apelin receptor)
- ARL1 (ARF like GTPase 1)
- ATP6V1D (ATPase H+ transporting V1 subunit D)
- ATP8B2 (ATPase phospholipid transporting 8B2)
- ATP8B4 (ATPase phospholipid transporting 8B4 (putative))
- BABAM2 (BRISC and BRCA1 A complex member 2)
- BAIAP3 (BAI1 associated protein 3)
- BHMT2 (betaine--homocysteine S-methyltransferase 2)
- C6orf62 (chromosome 6 open reading frame 62)
- CCL8 (C-C motif chemokine ligand 8)
- CCT5 (chaperonin containing TCP1 subunit 5)
- CD164 (CD164 molecule)
- CENPA (centromere protein A)
- CES3 (carboxylesterase 3)
- CNOT4 (CCR4-NOT transcription complex subunit 4)
- DAXX (death domain associated protein)
- DEGS1 (delta 4-desaturase, sphingolipid 1)
- DR1 (down-regulator of transcription 1)
- DUSP3 (dual specificity phosphatase 3)
- EED (embryonic ectoderm development)
- ERBB2 (erb-b2 receptor tyrosine kinase 2)
- FBXW4P1 (F-box and WD repeat domain containing 4 pseudogene 1)
- FEZ2 (fasciculation and elongation protein zeta 2)
- FKBP4 (FKBP prolyl isomerase 4)
- FLAD1 (flavin adenine dinucleotide synthetase 1)
- FLJ11292
- GRK3 (G protein-coupled receptor kinase 3)
- GUCY1A2 (guanylate cyclase 1 soluble subunit alpha 2)
- JMJD6 (jumonji domain containing 6, arginine demethylase and lysine hydroxylase)
- KIFBP (kinesin family binding protein)
- MYL9 (myosin light chain 9)
- NET1 (neuroepithelial cell transforming 1)
- NR3C1 (nuclear receptor subfamily 3 group C member 1)
- OXCT1 (3-oxoacid CoA-transferase 1)
- PKIG (cAMP-dependent protein kinase inhibitor gamma)
- PLEKHH3 (pleckstrin homology, MyTH4 and FERM domain containing H3)
- RAP2A (RAP2A, member of RAS oncogene family)
- SACK1E (scaffolding CK1 anchoring protein E)
- STAT5B (signal transducer and activator of transcription 5B)
- TGFBR2 (transforming growth factor beta receptor 2)
- TIMM17B (translocase of inner mitochondrial membrane 17B)

Set: CPC012 MCF7 24H-BRD-K82971429-10.0
